Gene list: Kb NB 142-70
Species: Homo sapiens
Database: Enrichr library Proteomics Drug Atlas 2023
Set type: proteins whose abundance changes after treatment with a compound
Resource: https://www.nature.com/articles/s41587-022-01539-0

Up-regulated or higher (149):
- AAR2 (AAR2 splicing factor)
- AEN (apoptosis enhancing nuclease)
- AKAP17A (A-kinase anchoring protein 17A)
- AMOTL2 (angiomotin like 2)
- ANKRD10 (ankyrin repeat domain 10)
- ARGLU1 (arginine and glutamate rich 1)
- ARHGEF28 (Rho guanine nucleotide exchange factor 28)
- ASB6 (ankyrin repeat and SOCS box containing 6)
- ATF3 (activating transcription factor 3)
- BRF2 (BRF2 general transcription factor IIIB subunit)
- C1QTNF3 (C1q and TNF related 3)
- C4BPA (complement component 4 binding protein alpha)
- CBLL1 (Cbl proto-oncogene like 1)
- CBR1 (carbonyl reductase 1)
- CCDC86 (coiled-coil domain containing 86)
- CCN1 (cellular communication network factor 1)
- CCND1 (cyclin D1)
- CCND3 (cyclin D3)
- CCNE1 (cyclin E1)
- CCNT1 (cyclin T1)
- CD2BP2 (CD2 cytoplasmic tail binding protein 2)
- CDC25A (cell division cycle 25A)
- CDC37 (cell division cycle 37, HSP90 cochaperone)
- CDCA5 (cell division cycle associated 5)
- CDK9 (cyclin dependent kinase 9)
- CDKN1A (cyclin dependent kinase inhibitor 1A)
- CHAMP1 (chromosome alignment maintaining phosphoprotein 1)
- CHMP2A (charged multivesicular body protein 2A)
- CHPF2 (chondroitin polymerizing factor 2)
- CLK1 (CDC like kinase 1)
- CLK3 (CDC like kinase 3)
- CLK4 (CDC like kinase 4)
- COASY (Coenzyme A synthase)
- COL14A1 (collagen type XIV alpha 1 chain)
- CPN1 (carboxypeptidase N subunit 1)
- DAP (death associated protein)
- DCP1B (decapping mRNA 1B)
- DNTTIP2 (deoxynucleotidyltransferase terminal interacting protein 2)
- DTL (denticleless E3 ubiquitin protein ligase adapter)
- E2F7 (E2F transcription factor 7)
- EFNB1 (ephrin B1)
- EGR1 (early growth response 1)
- EPHA2 (EPH receptor A2)
- F2 (coagulation factor II, thrombin)
- F5 (coagulation factor V)
- FBXL12 (F-box and leucine rich repeat protein 12)
- FBXL8 (F-box and leucine rich repeat protein 8)
- FEN1 (flap structure-specific endonuclease 1)
- FOXM1 (forkhead box M1)
- FRS2 (fibroblast growth factor receptor substrate 2)
- FTH1 (ferritin heavy chain 1)
- GMNN (geminin DNA replication inhibitor)
- HRAS (HRas proto-oncogene, GTPase)
- ICAM5 (intercellular adhesion molecule 5)
- IRS2 (insulin receptor substrate 2)
- JMJD8 (jumonji domain containing 8)
- JUN (Jun proto-oncogene, AP-1 transcription factor subunit)
- KBTBD8 (kelch repeat and BTB domain containing 8)
- LINS1 (lines homolog 1)
- LRRC47 (leucine rich repeat containing 47)
- MAFF (MAF bZIP transcription factor F)
- MAGEA12 (MAGE family member A12)
- MAGEA2 (MAGE family member A2)
- MAP4 (microtubule associated protein 4)
- MED26 (mediator complex subunit 26)
- MIEF1 (mitochondrial elongation factor 1)
- MRM2 (mitochondrial rRNA methyltransferase 2)
- MRM3 (mitochondrial rRNA methyltransferase 3)
- MSANTD2 (Myb/SANT DNA binding domain containing 2)
- MTG2 (mitochondrial ribosome associated GTPase 2)
- MYC (MYC proto-oncogene, bHLH transcription factor)
- NCOA4 (nuclear receptor coactivator 4)
- NDOR1 (NADPH dependent diflavin oxidoreductase 1)
- NR4A2 (nuclear receptor subfamily 4 group A member 2)
- NUCKS1 (nuclear casein kinase and cyclin dependent kinase substrate 1)
- ORC1 (origin recognition complex subunit 1)
- PCBD1 (pterin-4 alpha-carbinolamine dehydratase 1)
- PER1 (period circadian regulator 1)
- PER2 (period circadian regulator 2)
- PHLDA3 (pleckstrin homology like domain family A member 3)
- PLA2G15 (phospholipase A2 group XV)
- PLD6 (phospholipase D family member 6)
- PML (PML nuclear body scaffold)
- POLR1D (RNA polymerase I and III subunit D)
- PPM1D (protein phosphatase, Mg2+/Mn2+ dependent 1D)
- PPP1R14B (protein phosphatase 1 regulatory inhibitor subunit 14B)
- PPP1R16A (protein phosphatase 1 regulatory subunit 16A)
- PRC1 (protein regulator of cytokinesis 1)
- PRG4 (proteoglycan 4)
- PUF60 (poly(U) binding splicing factor 60)
- PWWP2B (PWWP domain containing 2B)
- RBM4 (RNA binding motif protein 4)
- RHOD (ras homolog family member D)
- RIPK4 (receptor interacting serine/threonine kinase 4)
- RNASE4 (ribonuclease A family member 4)
- RND3 (Rho family GTPase 3)
- SCNM1 (sodium channel modifier 1)
- SERPINB5 (serpin family B member 5)
- SESN1 (sestrin 1)
- SESN2 (sestrin 2)
- SETD5 (SET domain containing 5)
- SF3B4 (splicing factor 3b subunit 4)
- SIRT7 (sirtuin 7)
- SIVA1 (SIVA1 apoptosis inducing factor)
- SLBP (stem-loop histone mRNA binding protein)
- SLC30A1 (solute carrier family 30 member 1)
- SLC3A2 (solute carrier family 3 member 2)
- SMTN (smoothelin)
- SNIP1 (Smad nuclear interacting protein 1)
- SPTY2D1 (SPT2 chromatin protein domain containing 1)
- SRA1 (steroid receptor RNA activator 1)
- TACC3 (transforming acidic coiled-coil containing protein 3)
- TAGLN (transgelin)
- TBC1D31 (TBC1 domain family member 31)
- THBS1 (thrombospondin 1)
- TK1 (thymidine kinase 1)
- TMED3 (transmembrane p24 trafficking protein 3)
- TMEM101 (transmembrane protein 101)
- TMEM11 (transmembrane protein 11)
- TMUB1 (transmembrane and ubiquitin like domain containing 1)
- TNFRSF10D (TNF receptor superfamily member 10d)
- TP53 (tumor protein p53)
- TPX2 (TPX2 microtubule nucleation factor)
- TRIB1 (tribbles pseudokinase 1)
- TRIM26 (tripartite motif containing 26)
- TRIM35 (tripartite motif containing 35)
- UNG (uracil DNA glycosylase)
- UPF3A (UPF3A regulator of nonsense mediated mRNA decay)
- VTN (vitronectin)
- WDR53 (WD repeat domain 53)
- WTAP (WT1 associated protein)
- YRDC (yrdC N6-threonylcarbamoyltransferase domain containing)
- ZBTB17 (zinc finger and BTB domain containing 17)
- ZBTB24 (zinc finger and BTB domain containing 24)
- ZC3H11A (zinc finger CCCH-type containing 11A)
- ZNF121 (zinc finger protein 121)
- ZNF264 (zinc finger protein 264)
- ZNF267 (zinc finger protein 267)
- ZNF304 (zinc finger protein 304)
- ZNF408 (zinc finger protein 408)
- ZNF451 (zinc finger protein 451)
- ZNF524 (zinc finger protein 524)
- ZNF544 (zinc finger protein 544)
- ZNF57 (zinc finger protein 57)
- ZNF654 (zinc finger protein 654)
- ZNF787 (zinc finger protein 787)
- ZNHIT2 (zinc finger HIT-type containing 2)
- ZRSR2 (zinc finger CCCH-type, RNA binding motif and serine/arginine rich 2)
- ZSWIM9 (zinc finger SWIM-type containing 9)

Down-regulated or lower (147):
- ADGRG6 (adhesion G protein-coupled receptor G6)
- AFF1 (ALF transcription elongation factor 1)
- ANKRD36 (ankyrin repeat domain 36)
- AP5B1 (adaptor related protein complex 5 subunit beta 1)
- ARL4A (ARF like GTPase 4A)
- ARMCX5 (armadillo repeat containing X-linked 5)
- ATXN7L3B (ataxin 7 like 3B)
- BRCA1 (BRCA1 DNA repair associated)
- BRCA2 (BRCA2 DNA repair associated)
- BRWD1 (bromodomain and WD repeat domain containing 1)
- BTBD9 (BTB domain containing 9)
- CBLC (Cbl proto-oncogene C)
- CCDC137 (coiled-coil domain containing 137)
- CCDC170 (coiled-coil domain containing 170)
- CCDC77 (coiled-coil domain containing 77)
- CDKN3 (cyclin dependent kinase inhibitor 3)
- CEBPB (CCAAT enhancer binding protein beta)
- CIZ1 (CDKN1A interacting zinc finger protein 1)
- CLSTN1 (calsyntenin 1)
- CPNE5 (copine 5)
- CRIM1 (cysteine rich transmembrane BMP regulator 1)
- CYP24A1 (cytochrome P450 family 24 subfamily A member 1)
- DEPDC1 (DEP domain containing 1)
- DERPC (DERPC proline and glycine rich nuclear protein)
- DNA2 (DNA replication helicase/nuclease 2)
- DNAJB5 (DnaJ heat shock protein family (Hsp40) member B5)
- DNAJC15 (DnaJ heat shock protein family (Hsp40) member C15)
- DYNC2LI1 (dynein cytoplasmic 2 light intermediate chain 1)
- DZIP3 (DAZ interacting zinc finger protein 3)
- ECT2 (epithelial cell transforming 2)
- ELF3 (E74 like ETS transcription factor 3)
- ENOX1 (ecto-NOX disulfide-thiol exchanger 1)
- ERVMER34-1 (endogenous retrovirus group MER34 member 1, envelope)
- ESCO2 (establishment of sister chromatid cohesion N-acetyltransferase 2)
- ETNK1 (ethanolamine kinase 1)
- EXO1 (exonuclease 1)
- F2R (coagulation factor II thrombin receptor)
- F3 (coagulation factor III, tissue factor)
- FAM117B (family with sequence similarity 117 member B)
- FBXL3 (F-box and leucine rich repeat protein 3)
- FNIP1 (folliculin interacting protein 1)
- FOXO1 (forkhead box O1)
- FRMD6 (FERM domain containing 6)
- FZR1 (fizzy and cell division cycle 20 related 1)
- GLT8D1 (glycosyltransferase 8 domain containing 1)
- GRB7 (growth factor receptor bound protein 7)
- HIF1AN (hypoxia inducible factor 1 subunit alpha inhibitor)
- HIPK1 (homeodomain interacting protein kinase 1)
- HOMEZ (homeobox and leucine zipper encoding)
- HOXA9 (homeobox A9)
- HYLS1 (HYLS1 centriolar and ciliogenesis associated)
- ID1 (inhibitor of DNA binding 1)
- IFT38 (intraflagellar transport 38)
- IRF2 (interferon regulatory factor 2)
- IVNS1ABP (influenza virus NS1A binding protein)
- JARID2 (jumonji and AT-rich interaction domain containing 2)
- JOSD1 (Josephin domain containing 1)
- KBTBD7 (kelch repeat and BTB domain containing 7)
- KDM4B (lysine demethylase 4B)
- KIAA0513 (KIAA0513)
- KLHDC2 (kelch domain containing 2)
- KMT5A (lysine methyltransferase 5A)
- LMO4 (LIM domain only 4)
- LRIF1 (ligand dependent nuclear receptor interacting factor 1)
- LRP10 (LDL receptor related protein 10)
- LSM11 (LSM11, U7 small nuclear RNA associated)
- MARCHF6 (membrane associated ring-CH-type finger 6)
- METTL4 (methyltransferase 4, N6-adenosine)
- MLPH (melanophilin)
- MT2A (metallothionein 2A)
- MTBP (MDM2 binding protein)
- N4BP2L2 (NEDD4 binding protein 2 like 2)
- NABP1 (nucleic acid binding protein 1)
- NFE2L3 (NFE2 like bZIP transcription factor 3)
- NOTCH3 (notch receptor 3)
- NUF2 (NUF2 component of NDC80 kinetochore complex)
- ODC1 (ornithine decarboxylase 1)
- OGT (O-linked N-acetylglucosamine (GlcNAc) transferase)
- PAM (peptidylglycine alpha-amidating monooxygenase)
- PCDHGA10 (protocadherin gamma subfamily A, 10)
- PDCD4 (programmed cell death 4)
- PDE9A (phosphodiesterase 9A)
- PJA2 (praja ring finger ubiquitin ligase 2)
- PLAU (plasminogen activator, urokinase)
- PNPLA2 (patatin like domain 2, triacylglycerol lipase)
- POC5 (POC5 centriolar protein)
- POLK (DNA polymerase kappa)
- PRR3 (proline rich 3)
- PSRC1 (proline and serine rich coiled-coil 1)
- QKI (QKI, KH domain containing RNA binding)
- RAD51 (RAD51 recombinase)
- RAD51AP1 (RAD51 associated protein 1)
- RGS3 (regulator of G protein signaling 3)
- RHOBTB3 (Rho related BTB domain containing 3)
- RNF145 (ring finger protein 145)
- RNF181 (ring finger protein 181)
- RNF187 (ring finger protein 187)
- RPAP2 (RNA polymerase II associated protein 2)
- RPGRIP1L (RPGRIP1 like)
- RSAD1 (radical S-adenosyl methionine domain containing 1)
- RTL8C (retrotransposon Gag like 8C)
- RTN4R (reticulon 4 receptor)
- SAPCD2 (suppressor APC domain containing 2)
- SASH1 (SAM and SH3 domain containing 1)
- SAYSD1 (SAYSVFN motif domain containing 1)
- SCLT1 (sodium channel and clathrin linker 1)
- SEMA4B (semaphorin 4B)
- SEZ6L2 (seizure related 6 homolog like 2)
- SKIL (SKI like proto-oncogene)
- SLC10A4 (solute carrier family 10 member 4)
- SLC25A30 (solute carrier family 25 member 30)
- SLF2 (SMC5/6 complex localization factor 2)
- SMAD1 (SMAD family member 1)
- SNX10 (sorting nexin 10)
- SOX13 (SRY-box transcription factor 13)
- SPRTN (SprT-like N-terminal domain)
- SPRYD3 (SPRY domain containing 3)
- SYTL3 (synaptotagmin like 3)
- TCF12 (transcription factor 12)
- TIMP2 (TIMP metallopeptidase inhibitor 2)
- TMEM102 (transmembrane protein 102)
- TNS4 (tensin 4)
- TPGS1 (tubulin polyglutamylase complex subunit 1)
- TRAIP (TRAF interacting protein)
- TRIM44 (TRIM family member 44)
- TRIM62 (tripartite motif containing 62)
- TTC31 (tetratricopeptide repeat domain 31)
- TTLL4 (tubulin tyrosine ligase like 4)
- TULP3 (TUB like protein 3)
- UBE2J1 (ubiquitin conjugating enzyme E2 J1)
- UBE2W (ubiquitin conjugating enzyme E2 W)
- UBL3 (ubiquitin like 3)
- UBR3 (ubiquitin protein ligase E3 component n-recognin 3)
- USP19 (ubiquitin specific peptidase 19)
- WSB1 (WD repeat and SOCS box containing 1)
- ZBTB33 (zinc finger and BTB domain containing 33)
- ZBTB40 (zinc finger and BTB domain containing 40)
- ZNF335 (zinc finger protein 335)
- ZNF397 (zinc finger protein 397)
- ZNF516 (zinc finger protein 516)
- ZNF552 (zinc finger protein 552)
- ZNF608 (zinc finger protein 608)
- ZNF664 (zinc finger protein 664)
- ZNF770 (zinc finger protein 770)
- ZNRF1 (zinc and ring finger 1)
- ZRANB1 (zinc finger RANBP2-type containing 1)
- ZUP1 (zinc finger containing ubiquitin peptidase 1)
